Gene list: CRCGN010_HEPG2_24H:B22
Species: Homo sapiens
Database: Harmonizome dataset Carcinogenome Chemical Perturbation Carcinogenicity Signatures
Description: 1-nitronaphthalene 5.0 um perturbation at 24 h in HEPG2 (Carcinogenome)
Set type: small molecule perturbation
Association: gene-small molecule perturbation associations by differential expression of gene following small molecule perturbation
Measurement: gene expression by L1000 assay

Increased expression (33):
- NOTCH1 (notch receptor 1)
- CXCL2 (C-X-C motif chemokine ligand 2)
- ADGRE5 (adhesion G protein-coupled receptor E5)
- UBQLN2 (ubiquilin 2)
- CHN1 (chimerin 1)
- LYN (LYN proto-oncogene, Src family tyrosine kinase)
- AMDHD2 (amidohydrolase domain containing 2)
- NMU (neuromedin U)
- AGL (amylo-alpha-1,6-glucosidase and 4-alpha-glucanotransferase)
- GPER1 (G protein-coupled estrogen receptor 1)
- DYRK3 (dual specificity tyrosine phosphorylation regulated kinase 3)
- MCM3 (minichromosome maintenance complex component 3)
- SFTPB (surfactant protein B)
- PFKL (phosphofructokinase, liver type)
- TXNL4B (thioredoxin like 4B)
- ZNF589 (zinc finger protein 589)
- PKN1 (protein kinase N1)
- AXIN1 (axin 1)
- P4HTM (prolyl 4-hydroxylase, transmembrane)
- SMARCD2 (SWI/SNF related BAF chromatin remodeling complex subunit D2)
- JADE2 (jade family PHD finger 2)
- ATP11B (ATPase phospholipid transporting 11B (putative))
- MOK (MOK protein kinase)
- PLD3 (phospholipase D family member 3)
- HOXA10 (homeobox A10)
- MLLT11 (MLLT11 transcription factor 7 cofactor)
- PLCB3 (phospholipase C beta 3)
- LCN2 (lipocalin 2)
- HOOK2 (hook microtubule tethering protein 2)
- KCNK1 (potassium two pore domain channel subfamily K member 1)
- POLG2 (DNA polymerase gamma 2, accessory subunit)
- HLA-DRA (major histocompatibility complex, class II, DR alpha)
- PFKP (phosphofructokinase, platelet)

Decreased expression (26):
IARS2 OXA1L ZNF586 LAP3 TRIB3 CCDC86 PPP2R3C KDM3A LDHD ADI1 MAP4K4 CHMP4B PLEKHJ1 NRIP1 RAI14 GLOD4 CD320 CASP3 VPS11 SPA17 MED28 NBR1 STAT1 DDB1 MRFAP1L1
SPAG4
